Gene set: BRD-K58113140
Species: Homo sapiens
Database: Harmonizome dataset LINCS L1000 CMAP Chemical Perturbation Consensus Signatures
Set type: small molecule perturbation
Association: gene-small molecule associations by differential expression of gene following small molecule perturbation
Measurement: gene expression by L1000 assay

Increased expression (206):
BCS1L, RUVBL2, USPL1, CD48, LPAR3, MYO1B, CEACAM6, UCHL1, AP1S2, SMU1, SLC9D1, TRMT112, CD74, CBR1, CCRL2, GPR65, SELENOW, ANAPC15, CHRNB1, BCL11A, CTNNBIP1, KLHL21, LTA4H, NOP10, PPIB,
SNRPD2, CYP27A1, LDAF1, HACD3, IFI44L, CRLF1, JAM3, DEF8, MAL, LONRF3, TAF12, FTL, TCL1A, ATG12, UCP3, DNAAF5, APOC2, NDC1, CRYL1, CAPG, TIMM10, SNCA, NCF1C, DCAKD, ICAM3,
C19orf53, GUK1, PLEK2, SSUH2, EAF2, IRS2, IRF8, PSMA7, GAL, SPACA9, GPX3, NFYA, RRAGD, DBNDD1, ARMCX1, GM2A, VRK3, SPRR1B, IKZF5, ACOT7, FEV, OSER1, CSTA, MAPKAPK3, MTA2,
OSTF1, HTATIP2, THRAP3, NMB, ARPC1A, PARP8, B4GALT1, GMDS, OAS2, FABP5, PAFAH1B2, RAB3D, PDSS1, UBL3, QDPR, DGKD, ASB6, PHYHIP, IDI2-AS1, STK16, TG, LY6D, RRAGA, IRF6, MARK2,
ASMTL, HSPE1, LY86, NTAN1, ARHGEF28, EXOSC5, POLR2L, CDX2, RIGI, CDK6, CDKN2B, FAM117A, CYBA, RAB38, LRIF1, HMGA2, CHMP2A, KRT6B, P2RX2, CCL14, NDUFA3, ITGB5, MGAT4A, CCNB1IP1, KPNA4,
KRT6A, COX6B1, EPHA4, FLAD1, NDUFA7, PRDX2, PCSK2, BRPF1, ATP2B3, GLUD2, POLR2I, KIT, CD52, LINC00623, IFT88, PTEN, REEP5, RER1, PGD, STT3A, LILRA2, XRCC4, IGBP1, APOC1, TMEM209,
GLUD1, ADCY8, UBAC1, PLVAP, GRPEL1, MRPS18A, RAB20, AKR1B1, HTRA1, POLR2F, ACP6, TBC1D1, IFIT1, CLIC3, SLC17A9, LHX6, CCNT1, MRPL23, ZNRD2, MYOG, SPRR2B, LY96, GSTP1, NT5C3A, NFIL3,
PFKFB2, MNX1, EIF3I, SSR3, SAMHD1, EDEM3, KLHDC3, STK25, MAPRE2, DLG4, PIGP, ESD, KCNAB2, ADAM10, RPS14P3, ISG15, ST3GAL5, CD1C, FDX1, HSP90B2P, RRAS, SUGCT, NQO1, SIDT1, ST6GALNAC2,
PSMB3, SACK1E, TMOD3, FOS, SLC6A15, S100A14

Decreased expression (246):
OR1E1, HS2ST1, PLSCR2, ZNF701, RAB3GAP1, LIMS1, GAA, PRKAR1A, HNRNPR, TUG1, ZNF236, PLAGL1, ADAMTSL4, ZNF268, CYLC2, ADAMTS9, KLHL22, ZNF180, CCDC47, PRSS16, PTPN2, GAD1, RBBP7, FGF20, SERPINA6,
CYP2U1, ACTR8, SRSF5, QTRT2, YTHDC2, RORB, NHLRC2, TUBA3D, SECISBP2L, COL9A1, BPNT1, GRM7, ROR2, MAGEA1, CBX3, OR1G1, LSAMP, SLC35A5, TAAR5, MCM3, ANXA9, YLPM1, GPR132, SNX19, MUC1,
CEP192, PCSK5, GOLGB1, MMP26, UPK3B, SOX17, SNX29P2, CCL2, ESR1, VPS13C, ZNF768, NPY5R, FAM111A, A4GNT, ZFAND6, GOSR1, ATG3, DYNC1LI1, MYDGF, SRSF11, ADCY1, OXSR1, DDB2, VWA1, IL20RA,
TRIM68, MFSD11, NEMF, NUCKS1, PROX1, ZNF667, ZC3H11A, VENTXP1, ISLR, AZF1, GPKOW, LRP4, TGFBR3, HARS2, SUGP2, CTSL, SNRNP35, SMCHD1, DDX17, TERF1, ELF3, NECTIN2, CNDP2, MTMR3, TRAPPC13,
TNFSF13B, SLC30A1, TRIM45, ZNF112, ADGRL1, MAT2A, TMEM87A, PPP1R9A, MME, ECT2, FBXW4P1, ATP9B, HOXB6, C5orf15, KIF11, MBD1, KDM4D, ATF5, DEPDC5, NFYC, XRCC2, LPIN2, RBL1, KCNJ10, UQCRB,
SOCS3, PTBP2, SPAST, GLI2, BLVRA, CFAP68, BMS1, H2BC12, CTCF, PRKD1, RASSF9, NDNF, SBSPON, TNFRSF8, STXBP5L, CSTF2T, MAP2K7, LGSN, LIMS3, CACNA1D, PSG1, SYNRG, SERPINB13, SEZ6L2, OR11A1,
PAX4, KCNB2, POLR1B, LGALS13, FNBP1L, ADAMTS6, KLK2, OR3A3, CFAP43, ZNF611, VEZT, TRIM33, C1QL1, KCNA1, USP53, SFPQ, CHTOP, MED23, GCC2, DDX23, ADCY10, ESF1, ZNF44, PIWIL2, PTGIS,
STXBP3, GFM1, ELAC2, PDZRN3, MSL1, SCN1A, IFNA1, FOXJ3, FOLH1B, SP2, LALBA, FAM50A, GPRC5B, CILK1, MYO7B, DSTYK, TOPBP1, SCNN1A, IL9R, GHR, PAFAH1B1, DAPP1, TMA16, CSN2, P3H4,
TMEM165, ADAM29, PDHA2, STAG1, DAG1, GCKR, KCND3, GOLPH3, MSLN, SLCO1A2, FNBP4, PCDHGB6, AGBL3, PLCXD1, OPRPN, FGF3, TSBP1, GNAT3, F2RL3, GUSB, EXO5, SLC24A1, BCOR, LDHAL6B, TTI1,
C17orf75, ARAF, ZPBP, CFH, ABL2, SNX4, PTHLH, TRAIP, EXOG, BAIAP2L2, SNW1, TNN, C6orf47, FBXO4, AKAP8, PCDH11X, PIM1, GPR161, ZNF764, SDHA, SLC6A2
